Gene set: Apc APC(Min/+) mutant mouse GSE422 sample 1732
Species: Mus musculus
Database: Enrichr library Gene Perturbations from GEO
Study: GSE422
Set type: genes differentially expressed after knockdown, knockout, mutation or overexpression of the named gene
Resource: http://www.ncbi.nlm.nih.gov/geo/

Up-regulated or higher (413):
1110004F10Rik, 1810009A15Rik, Abcf1, Acly, Actg1, Actn1, Actr2, Actr3, Agr2, Ahcyl1, Ahnak, Akr1a1, Akr1b8, Aldoa, Ang3, Anp32b, Anxa1, Anxa11, Anxa2, Anxa3, Anxa5, Anxa8, Apoa4, App, Arf1,
Arl4c, Arln, Armc10, Atp1b3, Atp5mk, Atp5pf, Atp6v0c, Atp6v1d, Atp6v1g1, B4galt6, Basp1, Bok, Bpgm, Brk1, Calm2, Casp6, Cavin3, Cbfb, Cbx6, Cct7, Cd14, Cd24a, Cd47, Cd81, Cd9,
Cdca7, Cdk2ap1, Cdkn1c, Cfi, Chd4, Chmp4b, Cidea, Clic4, Clptm1, Clu, Cnn3, Cnpy2, Cog6, Col4a1, Cops9, Cpne1, Cript, Csde1, Csnk1a1, Cst3, Cstb, Ctnnb1, Ctps1, Ctsd, Ctse,
Ctsl, Cxxc1, Cyb5r4, Cyba, Cyth2, D030029J20Rik, Dbnl, Dcn, Dctn3, Ddb1, Ddit4, Dnaaf10, Dnajc10, Dnajc8, Dsg2, Dsp, Dynll1, Eef1a1, Egln2, Eif1, Eif3g, Eif3j1, Elob, Emp1, Emp3,
Eng, Errfi1, Etf1, Ets2, Ewsr1, Ezr, Fabp1, Fkbp1a, Flii, Fn1, Fos, Foxq1, Fxyd3, Gadd45b, Galnt1, Gapdh, Gar1, Gart, Ggh, Gja1, Glmp, Glo1, Glrx3, Gm11353, Gm11847,
Gm12693, Gm15772, GM20341, Gm6570, Gm7367, Gnai2, Gnas, Gng5, Golm1, Gorasp2, Gpd2, Gpi1, Gpn1, Grb7, Gsk3a, Gstm1, Gstm5, Gtpbp4, H2ac6, H3f3b, Hat1, Hdgf, Hdlbp, Hif1a, Hmgb3,
Hmgn1, Hprt1, Hsd17b4, Hsp90ab1, Hspa4, Hspa8, Hspa9, Htra1, Id2, Ifitm3, Igf2r, Il1rl1, Ilrun, Irak1, Itgav, Itgb1, Itgb4, Itm2c, Itpr2, Jpt1, Jtb, Jund, Kcnk1, Kdelr1, Krt7,
Krt8, Lamb3, Lamc2, Lamp1, Lamp2, Laptm4b, Laptm5, Ldha, Lgals3, Litaf, Lmna, Lmo7, Lpp, Lrrc59, Ly6a, Ly6e, Macf1, Mad2l1, Map7d1, Mcpt1, Mcpt2, Mdh2, Mia2, Micos10, Midn,
Minpp1, Mmp14, Mmp7, Mrpl18, Mrpl52, Msx1, Mt2, Mthfd2, Myadm, Myh9, Nckap1, Ndufa7, Ndufb5, Nek7, Nfkb1, Nhp2, Nisch, Nme3, Nop16, Nop56, Npc1, Npc2, Npm1, Nucb1, Odc1,
Pabpc1, Park7, Pcbp1, Pcna, Pcyox1, Pdap1, Pdxk, Perp, Pgam1, Pgk1, Pgm1, Pgm2, Phlda1, Phldb2, Pkm, Pkp4, Pla2g12a, Pla2g2a, Plac9, Plat, Plp2, Pno1, Polr2f, Polr2g, Polr2l,
Ppia, Ppp1r14b, Prdx1, Prkar1a, Prom1, Psapl1, Psma3, Psma5, Psma6, Psmb1, Psmc6, Psmd1, Psmd12, Psmd14, Ptgr1, Ptp4a1, Ptpn1, Ptpn9, Ptpro, Pum3, Rab11a, Rab18, Rab3d, Rab5if, Rac1,
Rack1, Ran, Ranbp1, Rbbp4, Rbbp7, Rell1, Rflnb, Rin2, Rnf11, Rnf181, Rnf4, Romo1, Rpa1, Rpl10, Rpl13, Rpl13a, Rpl19, Rpl23a, Rpl27a, Rpl28, Rpl34, Rpl37a, Rpl6, Rpl7, Rpl7a,
Rplp0, Rps10, Rps11, Rps15a, Rps16-ps2, Rps18-ps6, Rps2, Rps26, Rps27rt, Rps3, Rps3a1, Rps5, Rps6, Rpsa-ps10, Rtn4, S100a10, S100a11, S100a6, S100g, Saa3, Sar1a, Scarb2, Scd2, Sdhaf1, Sec11a,
Sec24c, Selenof, Selenoh, Septin2, Sertad1, Set, Sf3b5, Sft2d1, Spp1, Shisa5, Skp1, Slc1a4, Slc25a1, Slc25a4, Slc44a1, Slco5a1, Slmap, Smarcc1, Smdt1, Snrpd2, Snrpe, Snx3, Snx6, Sod1, Spats2,
Sprr2a1, Sprr2b, Sprr2g, Sqstm1, Sri, Srsf9, Stmp1, Strap, Sumo1, Sumo3, Surf2, Sypl1, Tab2, Taf10, Taf1d, Tagln2, Tceal9, Tcf12, Tff2, Thrap3, Timm13, Timm17a, Timm23, Tmed10, Tmem119,
Tmem123, Tmem131, Tmem165, Tmem176b, Tmem223, Tmem234, Tmod3, Tmprss2, Tnk2, Top1, Tpi1, Tpm4, Trim27, Tsc22d1, Tspo, Tuba1a, Tuba1b, Tuba1c, Tubb5, Tubb6, Txndc5, Txnl4a, U2af2, Ubap2, Ubc,
Uqcrq, Vamp8, Vcp, Vmp1, Wbp1l, Wdr77, Wfdc18, Yap1, Ywhag, Ywhaq, Ywhaz, Zfp36l1, Zmynd8

Down-regulated or lower (187):
1700097N02Rik, 6430706D22Rik, Aadac, Abcg2, Acaa1a, Acaa2, Acadm, Ace2, Acta2, Adamdec1, Ahcy, Aifm1, Akr1c13, Aldh1a1, Aldh9a1, Aldob, Ap1ar, Ap3d1, Apoa1, Arpc2, Arrb1, Atp5f1a, Atp5f1c, Atp5if1, B2m,
B4galnt2, Ca4, Calml4, Casp7, Ccl25, Ccl6, Ccnl2, Cdx1, Chgb, Clca1, Cmbl, Cox6c, Cox7c, Cps1, Ctss, Cyb5a, Cyc1, Cyp4b1, Cyp4v3, Ddx17, Defa17, Defa2, Defa20, Defa23, Defa24,
Defa26, Defa30, Defa35, Dgat1, Dhrs7b, Dmbt1, Dnajb11, Dnm1, Dstn, E2f8, Ell, Enpep, Epn1, Erdr1x, Etfa, Etfbkmt, Fabp2, Fahd1, Fbp1, Fcgbp, Fmc1, Gm14326, GM19491, Gm4354, Gna11,
Gucd1, H2-Q1, H2ax, H2az2, Hadh, Hint2, Hsd17b11, Hspa1a, Hspa1b, Hspd1, Hsph1, Igf2bp2, Igha, Igkc, Igkv6-23, Iglc2, Il10rb, Inpp5a, Irf8, Ivns1abp, Kif22, Krt19, Krt20, Lclat1, Lgals2,
Lgals4, LOC100044627, LOC674800, Man1b1, Mark2, Mcoln2, Mef2d, Mgst1, Mpc2, Muc13, Muc17, Ndufa2, Ndufa5, Ndufab1, Ndufb9, Nudt19, Oat, Ocm, Osbpl5, Otc, Pdcd4, Pepd, Pigr, Pithd1, Plgrkt,
Polr1b, Polr2c, Ppp1cc, Pptc7, Psmb10, Psmb9, Ptma, Qdpr, Rars2, Rdh7, Reg3a, Reg3b, Reg3g, Rpl10a, Rpl22l1, Rpl37, Rpl41, Rpl5, Rps19, Rps24, Rps28, Rrbp1, Rsrp1, Scin, Sdhb,
Sdhd, Septin5, Serinc3, Serpinb6a, Sesn1, Sgk1, Shroom3, Slc12a2, Slc25a15, Slc27a2, Slc51a, Slc5a1, Slc7a9, Smad1, Smarcd2, Socs2, Sowaha, Spef1, Sptssa, Srrm1, Srsf5, Srst, Ssx2ip, St3gal4, Stt3b,
Sucla2, Tff3, Tpt1, Tspan8, Txn1, Ubl3, Ugt1a10, Uqcrc2, Vil1, Vnn1, Ybx1, Zg16
